MW-STK33-1C
Homo sapiens, Enrichr library LINCS L1000 Chem Pert Consensus Sigs

Set type: genes differentially expressed after treatment with a drug or compound
Resource: https://maayanlab.cloud/sigcom-lincs/#/Download

Up-regulated or higher (244):
OXTR, TROAP, KIF20A, COPB2, PTTG1, SLC9A6, GAD1, FLNA, ELANE, PIK3CB, TMEM255A, TBC1D4, PLK1, ASPM, DLK1, ATRN, PNISR, RDH11, KRT23, DCTN3, MNDA, NTS, APOB, MS4A3, CENPU,
MYOF, PARP2, SLC30A1, CDKN3, SPDL1, AZGP1, SESN1, ATP6V1A, APOBEC3B, LIG1, NRDC, FLG, AURKA, GREB1, TMEM123, TCERG1, SLC39A14, SORD, PDZK1, YES1, CREG1, TDP1, SLC7A11, SEC14L1, CLTB,
PDZD8, ACSL1, GAS1, GRIA2, CENPF, KIF11, HMG20B, ERLIN1, CAPG, ARHGAP19, ZNF106, ZDHHC6, HIPK1, RPA1, RTN3, RALBP1, COL4A5, XBP1, ADM, SPAG5, CDC25C, SCGB2A2, NAV3, EDRF1, NRGN,
ADAM19, PRG2, PSRC1, DHRS7, KIF23, KLK8, CKS2, HACD2, RAF1, KPNA2, CDSN, MFAP3L, NHERF1, SHCBP1, SEC13, KLK7, HERC5, DLGAP5, CBX1, CEP55, KAZN, P4HB, CALML5, ABCF1, HLTF,
BTAF1, CDK7, TGFBR3, NUSAP1, UBE2S, CDK14, CDC20, ECI2, MSX1, ST3GAL6, LCP2, VAMP7, PRC1, CALR, LTF, S100A7, RNASEH2A, PLXNC1, CDK2, PSAT1, PPP1CC, DSG1, RNASE2, IGFBP5, TPX2,
CD164, SERPINA3, FAM3C, CDC25B, EGR3, MEIS1, LMNB1, NCALD, STMN1, ABHD10, SLC7A1, ATAD2, HHEX, KCTD5, MSH6, EZH2, PSMD10, HMGB3, TSLIG3A, SAR1B, CDCA3, FASTKD5, TBC1D31, UPF3B, MAP3K4,
HMGCR, WT1, VCPKMT, CTSV, KLK11, ATP6V1B2, ITGA4, RMND5A, ITPRID2, PRPF39, RALB, KIF4A, SACM1L, SCGB1D2, ADAM28, PSMD2, SHOC2, ITM2A, BUB1, PRAME, NCAPG2, HPGD, LYST, CAV1, KIF14,
RAP2C, ASRGL1, TENT5A, SERPINB2, DLG5, FYN, LCP1, CDH1, AKT1, SLC7A5, UBR7, UBE2A, SLC39A6, CNOT8, BMI1, APOA1, APMAP, FKBP1A, EMX2, RBP1, GCH1, NRN1, NEK2, FOXM1, PODXL,
ASF1B, TTK, AP2S1, SPINK5, KRT2, CENPE, SFRP1, MELK, TUBG1, MYBL1, HS3ST1, MKI67, BIRC5, HAL, CA2, MICB, ACYP1, CCNA2, TIMELESS, HMGB2, ADCY7, JMJD6, TNNT1, SCGB2A1, PTGER3,
TCN1, TXNL4B, COL15A1, KIF2C, IL1RN, RSRP1, SKA1, ARL6IP1, PBK, CTR9, PTK2B, EEF1A2, ANKRD27, PRP4K, JARID2, E2F8, LMO4, RCOR1, BCHE

Down-regulated or lower (248):
ICAM1, KCNJ15, SFTPA2, ACAN, USP22, MYC, LPCAT1, SELENBP1, SC5D, BGN, ZNF544, DACH1, CLDN3, PDE4D, IL1R1, IFIT1, THBS2, COL14A1, AGR2, FBXW12, GPR137B, CHMP4A, SPATA20, ZNF586, CLU,
AQP1, ST6GALNAC2, CLDN5, ACAT1, SMAD3, PXMP2, SDC4, MBP, CYP4B1, RELN, ASL, ZNF43, GPRC5A, IFI44L, BICC1, NPIPB3, SFTPB, GNG11, EML3, CFD, ACD, IFI6, HOXA10, ZNF423, CEACAM6,
COPZ2, DMAC2L, ERG, RAPGEF5, NKX2-1, PTGIS, UCHL1, MNT, PUDP, ATIC, EFNA1, CCND2, ITPR3, TMEM106B, CFI, RBP4, GTF2IRD1, BLNK, HEY1, TFPI2, EIF5, KLF2, NXN, SLC16A4, SMAD7,
GGT1, CTSO, LYZ, LTBP4, DLD, CCN2, MN1, SLC35E3, AOPEP, CD93, SCGB1A1, PENK, PRELP, INHBA, KCNJ16, ABCC3, IRF9, MX1, SLC12A2, PGLS, ALDH1A3, NPTX2, ZSCAN18, PTGES, DMBT1,
SH3TC1, HIF1A, FCN3, LIMCH1, CRLF1, NDNF, GGTLC1, CAVIN3, GUCY1A1, IFITM1, MGP, ELF3, FHL1, HOXC4, HACD3, RIN2, TMEM50B, GSPT2, ZNF91, SPOCK2, MDK, GAREM1, PLLP, TMEM176B, UPP1,
OAS1, SHB, NR2F1, ACAA2, CARD10, KRT19, PIK3IP1, TOX, NBEA, CD52, FRZB, CTNND1, GPX2, PFDN4, AKR1C2, LXN, WSB1, ADGRF5, OSBPL10, DHRS3, RARRES2, CDC42, MET, UPK3B, HPCAL1,
GTPBP8, ITGBL1, SYNPO, KRT18, L1CAM, IRF7, TSPAN8, JADE2, TSPAN1, FGFR3, TXNDC9, CADM1, THBS1, AKR1C1, TSPAN6, CLEC3B, FAM13A, BHLHE41, ISYNA1, CPNE3, MMD, LGALS3BP, DALRD3, IFI27, DNAJC12,
SOD3, RAB20, PCP4, AMIGO2, OLFM4, EZR, TIMP3, EDNRA, ISLR, ANXA4, VPS41, AXL, SSH3, SEMA3C, ATP9A, PAPSS2, TMEM176A, AREG, BST2, TM4SF1, DIXDC1, ZNF160, JAM3, PTPRCAP, FBN2,
RBPMS, ROBO1, LTBP2, FEZ1, FPGS, EPS8, ECHDC3, PLN, ID1, TMEM204, SDC1, RNF43, HYI, LAP3, BCAS1, MCOLN1, MYO5C, XAF1, SMAD1, ADIRF, ZNF562, ZCCHC24, SULF1, CASD1, SRPX2,
WTAP, SLC38A1, KLF7, ELN, ADORA2B, TUBB2B, PHLDA1, COMP, MUC2, LSM5, MOXD1, PSMB10, CACNA2D2, NFIB, NEBL, RBM3, AKR1C3, ID3, TCF7, CPT1A, ZBTB20, KCNJ8, FOXF1
